Organism: Homo sapiens
Source: CM4AI KOLF21J CRISPRi Gene Perturbation Atlas, Harmonizome

Up-regulated genes (200):
SPDYE2B MEX3B CIMIP3 REEP5 DENR GPR149 ENPP3 ARHGEF2 CHRNB2 ELOVL3 OR2J3 KASH5 NTMT2 RNASE11 CD19 FETUB FPR2 CRYBA1 UGT3A2 FMO2 ACTL7A SMIM43 TAS2R50 SIGLEC1 IQANK1
NANOS2 IFT38 KCND2 UBE2U RNF2 LOC114841035 MAB21L3 GNLY OSR2 PRSS55 RIMBP2 ARL16 FAM81B DYNAP PNMA6F H2BC17 C10orf90 BMS1 TMPRSS6 ARID1A MECP2 NDP KLLN PCDH12 RBBP8NL
S100A1 CDHR4 CSTL1 ASCL5 R3HDML PHF21B CFAP54 DQX1 ECEL1 GPR150 CCDC181 MARCOL SUSD2 POGLUT1 GPRC5B GABRA4 KCNK7 TM4SF20 ZXDC MRC1 ARMS2 SLC25A34 ADGRE1 CRB3 VCX3A
GOLGA6L6 ITGB3 DLX2 FKBP7 AVP TFPI RNF183 SLC5A8 SLITRK6 VWC2L ANXA2R GPR75 FEM1B FNDC9 UCP1 COA3 KIFC2 ANKRD2 TYR CD6 SLC17A6 SLAIN2 ERAP2 KLF1 PRDM1
ZNF160 CFAP141 FCMR OPRL1 CMTM5 DMRT1 ASB9 NAA11 TBX20 CYP4B1 LRRC47 GABARAPL2 PKD2L1 SLC6A4 PRCD SERPINB5 CD68 GNRHR OIT3 CHRM4 CDC16 GATA3 NXPH4 EPO GPRC5D
SRPX2 PRELP SPINK14 USP40 HLA-DQA1 FAM107A AUTS2 OVOL1 OOSP1 BROX CLDN2 BSND SPX GFAP MARK2 PITX3 TAS2R1 FAM186A MYLK2 MRPL21 PIWIL1 LCLAT1 PALM3 TLR6 NPAP1
PDIA2 ZNF366 SPMIP1 HLA-DPA1 MTF1 GSDMA SLC6A12 STAG1 COL7A1 PANK3 MAJIN TMUB1 FXYD2 MAP7D3 PWP1 VSX1 STAT2 IRF5 FAM3D ANKRD63 PTGER1 TRPM5 CLEC1A ZFP90 BNIP2
CXCL2 OR6N1 NFILZ LGALS4 GNAT3 KLK7 SOX18 PABPC1L2B ADRB1 SDSL NEU1 SLC26A1 MEIOB POU2AF3 MFN1 PBOV1 JSRP1 PATE2 ZPBP IGFL3 BIRC3 PROM1 PTH2R TXLNB RTL9

Silenced gene: ACADS
